Organism: Homo sapiens
Source: Harmonizome dataset Tahoe Therapeutics Tahoe 100M Perturbation Atlas
Set type: drug perturbation
Association: gene-drug perturbation associations by differential expression of gene following drug perturbation
Measurement: gene expression by RNA-seq

Increased expression (100):
- APP (amyloid beta precursor protein)
- MATR3 (matrin 3)
- FTH1 (ferritin heavy chain 1)
- MYH9 (myosin heavy chain 9)
- ZNF292 (zinc finger protein 292)
- KDM3A (lysine demethylase 3A)
- TBL1XR1 (TBL1X/Y related 1)
- RNF145 (ring finger protein 145)
- USP9X (ubiquitin specific peptidase 9 X-linked)
- PPP2R2A (protein phosphatase 2 regulatory subunit Balpha)
- KMT2E (lysine methyltransferase 2E (inactive))
- GOLGA4 (golgin A4)
- BHLHE40 (basic helix-loop-helix family member e40)
- NCKAP1 (NCK associated protein 1)
- FXR1 (FMR1 autosomal homolog 1)
- HELZ (helicase with zinc finger)
- WAC (WW domain containing adaptor with coiled-coil)
- RAD23B (RAD23 nucleotide excision repair protein B)
- ELF3 (E74 like ETS transcription factor 3)
- AFDN (afadin, adherens junction formation factor)
- TOP2B (DNA topoisomerase II beta)
- ANKRD10 (ankyrin repeat domain 10)
- LRRFIP2 (LRR binding FLII interacting protein 2)
- TMSB4X (thymosin beta 4 X-linked)
- FHIP1A (FHF complex subunit HOOK interacting protein 1A)
- CCNL1 (cyclin L1)
- KDM6A (lysine demethylase 6A)
- PUM1 (pumilio RNA binding family member 1)
- QKI (QKI, KH domain containing RNA binding)
- CAMTA1 (calmodulin binding transcription activator 1)
- DHX9 (DExH-box helicase 9)
- USP3 (ubiquitin specific peptidase 3)
- NAMPT (nicotinamide phosphoribosyltransferase)
- OGA (O-GlcNAcase)
- WDR43 (WD repeat domain 43)
- ZFAND3 (zinc finger AN1-type containing 3)
- BTAF1 (B-TFIID TATA-box binding protein associated factor 1)
- CLINT1 (clathrin interactor 1)
- SLMAP (sarcolemma associated protein)
- SMAD3 (SMAD family member 3)
- DYRK1A (dual specificity tyrosine phosphorylation regulated kinase 1A)
- CCNT2 (cyclin T2)
- CTNNB1 (catenin beta 1)
- AUH (AU RNA binding methylglutaconyl-CoA hydratase)
- ANKRD36 (ankyrin repeat domain 36)
- UBR5 (ubiquitin protein ligase E3 component n-recognin 5)
- RLF (RLF zinc finger)
- ANKRD28 (ankyrin repeat domain 28)
- EIF3A (eukaryotic translation initiation factor 3 subunit A)
- TEX10 (testis expressed 10)
- TFG (trafficking from ER to golgi regulator)
- ZFC3H1 (zinc finger C3H1-type containing)
- MARCHF6 (membrane associated ring-CH-type finger 6)
- DHX15 (DEAH-box helicase 15)
- PTBP2 (polypyrimidine tract binding protein 2)
- RANBP2 (RAN binding protein 2)
- AHCTF1 (AT-hook containing transcription factor 1)
- AGFG1 (ArfGAP with FG repeats 1)
- NPM1 (nucleophosmin 1)
- EEF1A1 (eukaryotic translation elongation factor 1 alpha 1)
- SETD2 (SET domain containing 2, histone lysine methyltransferase)
- NRIP1 (nuclear receptor interacting protein 1)
- AFF4 (ALF transcription elongation factor 4)
- RBM33 (RNA binding motif protein 33)
- HSPA5 (heat shock protein family A (Hsp70) member 5)
- YTHDC1 (YTH N6-methyladenosine RNA binding protein C1)
- BRWD1 (bromodomain and WD repeat domain containing 1)
- SNX4 (sorting nexin 4)
- CDC73 (cell division cycle 73)
- CASC3 (CASC3 exon junction complex subunit)
- EWSR1 (EWS RNA binding protein 1)
- FNBP1L (formin binding protein 1 like)
- RYK (receptor like tyrosine kinase)
- PDS5B (PDS5 cohesin associated factor B)
- UBE2E1 (ubiquitin conjugating enzyme E2 E1)
- ORC4 (origin recognition complex subunit 4)
- UIMC1 (ubiquitin interaction motif containing 1)
- LCORL (ligand dependent nuclear receptor corepressor like)
- TRA2A (transformer 2 alpha homolog)
- VAPA (VAMP associated protein A)
- KPNA1 (karyopherin subunit alpha 1)
- SMG7 (SMG7 nonsense mediated mRNA decay factor)
- RSRC2 (arginine and serine rich coiled-coil 2)
- SCAF4 (SR-related CTD associated factor 4)
- KDM1A (lysine demethylase 1A)
- KMT2C (lysine methyltransferase 2C)
- FUBP1 (far upstream element binding protein 1)
- PRRC2C (proline rich coiled-coil 2C)
- OGT (O-linked N-acetylglucosamine (GlcNAc) transferase)
- PPP1CB (protein phosphatase 1 catalytic subunit beta)
- CCNY (cyclin Y)
- YWHAG (tyrosine 3-monooxygenase/tryptophan 5-monooxygenase activation protein gamma)
- USP24 (ubiquitin specific peptidase 24)
- RBM27 (RNA binding motif protein 27)
- ELP2 (elongator acetyltransferase complex subunit 2)
- EIF4A2 (eukaryotic translation initiation factor 4A2)
- CLIP2 (CAP-Gly domain containing linker protein 2)
- PPP2CA (protein phosphatase 2 catalytic subunit alpha)
- KCTD3 (potassium channel tetramerization domain containing 3)
- PPP1R15A (protein phosphatase 1 regulatory subunit 15A)

Decreased expression (100):
GAPDH TMSB10 MT2A ACTG1 ASPH HSP90AA1 FTL PKM TPM4 POTEF ENO1 HMGA1 CCND1 NDRG1 RPL35A RPS6 LDHA PTMA RPS8 ALCAM ZFP36L1 S100A10 KRT7 RPL23 NUCKS1
RAD51B S100A6 SIPA1L3 IMMP2L CD44 TPT1 RPS19 PFN1 DCBLD2 TPI1 DIAPH3 RPL19 S100A9 RPL12 RPLP0 HMGA2 RPLP1 EGR1 DLC1 RBMS3 BPTF FHIT SVIL RPL9 PSD3
ZBTB20 RPL31 PAX8 RHEX LRRFIP1 UACA TBC1D5 RPS14 RPL34 VCL LAMC2 BICD1 AGAP1 TUBA1B LAMA4 TUBB4B CDCP1 KRT19 SMC4 RPLP2 PMEPA1 RPS24 RPL32 HMGB1 ITGA6
VDAC1 TOP2A CBX3 SH3KBP1 RPL28 BRIP1 RPL11 SEPTIN7 RPS11 ACTN4 EGFR RPS12 WWOX MKI67 GPRC5A ANXA2 SPINT2 CALM1 RPS27A RPL5 GNAS TXNRD1 RPS21 CAPN2 PPDPF

Gene list: Methyl aminolevulinate (hydrochloride)_HEC-1-A
Methyl aminolevulinate (hydrochloride) perturbation in HEC-1-A cell line (Tahoe Therapeutics)
